Organism: Homo sapiens
Source: Enrichr library L1000 Kinase and GPCR Perturbations
Set type: genes differentially expressed after knockdown, knockout, mutation or overexpression of the named gene
Resource: https://clue.io/

Up-regulated or higher (300):
ABL1, ACOT11, ADAM18, ADAMTS13, ADAMTS20, ADAMTS8, ADCYAP1R1, AGFG2, AGTR2, AIRIM, ANGPT4, APAF1, ARL14, ARL4D, ATG14, B9D2, BCL2, BICRA, BRSK2, C22orf31, C5, CABP1, CABP5, CACNA1G, CASR,
CC2D1A, CCDC144A, CCHCR1, CCR7, CCT8, CDH4, CEP43, CHD5, CIITA, CLDN8, COPS7A, CPLANE2, CSNK1G1, CTLA4, CTSG, CUL7, DCAF1, DCAKD, DCUN1D1, DDX27, DGCR6L, DLGAP1, DLGAP2, DLGAP4, DLX6,
DMC1, DPY19L1P1, DRICH1, DSPP, DUSP21, DYM, DYRK1B, EGFR, EHMT2, EMID1, ERCC5, EVI5, FAM182A, FANCA, FEM1B, FETUB, FGD1, FGF20, FGF22, FGF8, FLJ11292, FLJ42627, FOXC2, FOXE3, FSCN2,
GCFC2, GDNF, GFOD3P, GGTLC2, GLRB, GMEB2, GNG7, GNGT1, GNL3LP1, GOLGA6A, GPR45, GPR88, GRIA4, GRIK1, GTF3C2, HACL2, HCFC1, HCN4, HCRTR1, HEATR3, HGC6.3, HLA-DMA, HLA-DRB6, HOXA4, IBA57,
IBTK, IFITM3, IFNA6, IL36G, INSL6, ITPK1, JUND, KALRN, KCNC4, KCNG1, KCNIP1, KCNK15, KCNV1, KCTD15, KHDC4, KIF2A, KLHL1, KLHL18, KLHL35, L3MBTL1, LCOR, LOC100130331, LOC100507164, LOC155060, LOC389906,
LOC400084, LOC729164, LPAL2, LRRC3, LRTM1, LSM7, MAP1A, MAP2K2, MAPK11, MAPK13, MARK4, MASP1, MAU2, MBTD1, MDM4, MED25, METTL8, MGAT3, MIP, MKRN3, MLL4, MMP17, MMP26, MTX2, MYBBP1A,
MYCN, MYCNOS, MYEF2, MYOM2, NAA60, NCOR2, NHLH1, NLGN3, NRG2, NRIP2, NUP54, OCLM, ONECUT1, OPN1SW, OPRK1, OR2F2, OTUD3, PCNX2, PDCD2, PHAF1, PHLDB1, PKD2L2, PLSCR3, PLXNB1, PMF1,
PMS2P3, PNN, POFUT2, POU3F2, PPARD, PPIA, PPME1, PPP4R2, PPP6R2, PQBP1, PRKAG2, PRKN, PSME3IP1, PTBP1, PTCD1, PTPN14, PUS3, PVT1, R3HDM1, RABL6, RAD50, RALYL, RARB, RASGRF1, RBBP6,
RERE, RFX3, RHBDF2, RIN3, RNF126, RNF2, RNF8, ROBO4, RORB, RPL19, RPL37A, RPS10, RPS13, RPS27, RPSA, RREB1, RS1, RUNX2, RXRB, SAFB2, SCAND2P, SCN8A, SEC63, SETBP1, SHOX2,
SIPA1L3, SLC1A6, SLC24A1, SLC35A1, SLC4A10, SMNDC1, SNAPC4, SNIP1, SNX29, SPTLC3, SRC, SREBF2, SRF, SRGAP3, SSX7, ST20, ST8SIA3, SYDE1, SYT12, TAF6L, TAS2R10, TAS2R3, TASL, TBC1D22A, TBX1,
TBX2, TBX6, TCFL5, TEDC2, THPO, THRB, TIA1, TM2D1, TMEM120B, TMEM156, TMEM212, TMEM238L, TNKS, TNNT2, TRAF3IP2, TRIM33, TRMT61A, TTC21B, TUB, TWNK, UBR2, URB1, USP6NL, UTP14A, UTS2,
VPS13B, VPS37A, VPS53, WIZ, WNT2B, WRNIP1, ZBED4, ZC3H7B, ZER1, ZFP2, ZFP64, ZIC4, ZNF132, ZNF268, ZNF280B, ZNF355P, ZNF446, ZNF512B, ZNF518A, ZNF586, ZNF692, ZNF7, ZNF701, ZSCAN2, ZXDC

Down-regulated or lower (300):
SLC35F6, HAUS7, IQCK, CENPT, INS, TRIM14, CENPA, OR10J1, MKLN1, PSMD7, TES, LIMD1, CRHR2, GARS1, TTI2, PRDM8, GET1, OR2B6, TASP1, KIF18A, TMEM50A, SLC35D2, KLHL20, MMP27, ZNF335,
SLITRK5, TMEM63A, CEBPA, FLJ13224, BRCC3, CRADD, RAB23, RAG2, PREB, NEIL3, RAVER2, RHOT1, RHOV, OR3A2, GOSR2, BCAP31, DYNLT3, KBTBD4, KRT36, SLCO2B1, CCND3, ABCB8, KLK15, AFF4, RXFP3,
FRMD4A, PITX1, PIN4, H3-4, HS3ST1, CDC42EP4, SKIC8, MRPS7, GJB3, KCNIP2, KRT37, LOC100287483, SEC14L3, KRT35, CD209, LY6G6E, ATXN7L1, HIRIP3, PC, LOC257152, M6PR, MNX1, COLQ, ASIC4, KCNK7,
TRPM2, OGFR, IFNA5, ALDH7A1, JAKMIP2, PGRMC1, CHTOP, SLC16A7, PAGR1, GTF2E2, CD28, POU3F1, RNF25, GAPDH, GUCY2D, DDX28, EFCC1, MPIG6B, TCP11L1, ENOPH1, MAP1LC3B, KIF3A, FKBP15, OVOL2, CYLC1,
MKNK1, KRTAP1-3, SLC39A1, BUB1, ZMYM5, IL1A, WNT1, ACAA1, NDUFA2, ATP2B3, DARS2, LRRC8E, RAB7A, ATP6V0B, SS18L2, DHRS12, ALLC, GP5, APIP, SQSTM1, DRD2, RECQL5, TMCO1, DEPDC1, SNTB2,
BNIP1, CRYAB, GLE1, PDS5A, INSL4, S100A13, NKIRAS2, SUZ12, CTRL, PFKFB4, GET3, PLEKHH3, OR2W1, HAX1, GUSBP11, DHRS7, SAGE1, MTMR12, MR1, IFNA2, FAF2, COPE, ACSL6, NUP85, IL10,
PNLIPRP2, EXOC7, GP2, NSL1, GPR107, SUMO2, DYNLRB1, SRSF2, ARL2BP, EIF1, TRAT1, EXTL1, SAR1A, APPL1, GRM1, RNF167, CCSER2, EPB41L4A-DT, TRDMT1, DEDD, SHMT1, CTCF, GIN1, TNFRSF25, AIFM1,
H3-3B, GRID2, HERC3, FAM114A2, PTPRA, H4C1, KIF24, MATCAP2, NUP88, RPS8, ATP5MG, OR10H2, ADIPOR1, SHOC2, SUV39H2, CELA3B, JTB, TRGV5, TRPC7, FGF6, FOXB1, SH3TC2, SMUG1, KCTD2, SLC4A8,
ZNF205-AS1, TMEM209, GABRA6, ANXA2, CDK5, NUSAP1, PYGO1, DHX15, IFT20, BLVRA, STAU2, BMP3, SKIC3, ACTR10, SARDH, JAK3, ASCL2, CAPN10, GLRA1, PARVA, METTL18, CRYGB, MAP6D1, HOXB7, EFNA2,
TMLHE, CPA2, GEMIN2, GIPR, C1orf159, COMMD9, BRS3, BBS7, DAZAP2, PIN1P1, FCGR1A, B4GALT7, ISG20L2, CHRNB3, SPRYD7, PNLIP, DCAF15, ADAM12, ATP8A2, PNLIPRP1, TTTY2, TLX3, CALM1, ZDHHC3, GDAP2,
CPA1, USP27X, PRKCG, SLC19A3, GJA3, ILKAP, LMAN2, PCYT1A, OR11A1, MTMR8, BNIP3, KCTD9, DHFR, GRB2, MAPK8, ARL3, SOX4, CUZD1, HIF1AN, ULK4, HRH3, LCMT1, TRAPPC13, RNFT1, CENPO,
RMND5B, YY1, KIF5C, TRPM3, MCPH1, TMEM208, C11orf68, PIMREG, GADD45GIP1, CALU, ZNF821, DNAJC6, PDHX, RBM8A, SIX5, HTR7, MATN4, KRTAP4-7, TIMP1, PRDM10, MILR1, CLDN9, PCDHGA1, GMEB1, MCRS1

Gene set: SMO knockdown 96h A375
